Organism: Homo sapiens
Source: ChEA3 benchmark signatures
Content: genes that go up after a single transcription factor is knocked out, knocked down or overexpressed (GEO study)

Genes (296):
ACAT1, ACTG1, ADORA2B, ALCAM, ALDH1A3, ALDOA, ALDOC, AMY1C, ANKIB1, ANLN, ANXA2P1, AP1S1, APEX1, ARGLU1, ARL6IP1, ARPC3, ATP5F1C, ATP5F1E, ATP5MF, ATP5MG, ATP5PB, ATP5PD, ATP5PF, ATP6V1A, B2M,
BANF1, BHLHE40, BTF3, BZW2, CAB39, CCDC6, CDC42EP4, CDH1, CEP55, CHCHD10, CKLF, CKS1B, CKS2, CLNS1A, CMTM6, CNIH4, COX5A, COX6B1, COX6C, COX7A2, COX7B, COX7C, CSTB, DAD1, DAZAP2,
DBI, DCTPP1, DDX21, DEK, DENND11, DKK1, DNMT1, DPM1, DYNLRB1, DYNLT1, EEF1A1, EEF1B2, EEF1G, EIF2S3, EIF3F, EIF3M, EIF4A2, EIF4B, ELF3, EML4, ENY2, ERRFI1, ETFA, FASN, FAU,
FEN1, FTH1P3, FUBP3, GDI2, GLUD1, GNE, GPN1, GSTP1, H3P6, H4C3, HEXB, HIGD2A, HINT1, HMGN1, HNRNPA1P10, HNRNPA1P33, HNRNPA2B1, HOXB5, HSPA1B, HSPB1, HSPE1, HSPH1, HTATIP2, IAH1, IARS2,
ID1, IGF2R, IMMP2L, IMPDH2, ITM2B, ITPK1-AS1, JTB, KIF20B, KLK6, KRT15, LAIR1, LAMA5, LAMB1, LAMTOR2, LAMTOR5, LDHA, LDHB, LSM1, LSM3, LYSMD2, MAPRE1, MDH1, MET, MGST2, MLPH,
MMADHC, MMP7, MRPL32, MRPL33, MRPL36, MRPS21, MRPS6, MTAP, MYOF, NDUFA1, NDUFA12, NDUFAB1, NDUFAF2, NDUFB2, NDUFB3, NIFK, NPM3, NSA2, OST4, PARP4, PATL1, PCBD1, PCNA, PCNP, PDE4C,
PEBP1, PERP, PET100, PFDN5, PFKFB3, PFN1, PGK1, PHLDA1, PLAAT4, PLBD1, PLOD1, PPIAL4A, PPP1CC, PPP1R14B, PPP1R35, PRC1, PRDX1, PRDX3, PRICKLE4, PRRC2C, PRSS3, PSMA6, PSMD14, PSME2, PTBP3,
PTGES3, PTMA, PTTG1, PTTG3P, PYGB, PYGL, RNA28S5, RNU6-1, RNU6-15P, RPL10A, RPL12, RPL13A, RPL13AP5, RPL13AP6, RPL14, RPL17, RPL18, RPL18A, RPL21P28, RPL23, RPL23A, RPL23AP64, RPL24, RPL26, RPL3,
RPL30, RPL31, RPL35, RPL35A, RPL36AL, RPL38, RPL39, RPL4, RPL5, RPL6, RPL7, RPL7A, RPL9, RPLP0, RPLP1, RPS12, RPS13, RPS14, RPS15, RPS15A, RPS16, RPS17, RPS18, RPS19, RPS2,
RPS20, RPS21, RPS25, RPS26P11, RPS27, RPS27A, RPS28, RPS3, RPS4X, RPS5, RPS6, RPS8, RPSAP9, S100A11, S100A6, SCD, SCNN1A, SDHB, SEC11A, SEM1, SF3B6, SFT2D1, SLC44A1, SLC71A3P, SLIRP,
SMIM26, SNHG6, SNHG8, SNRPF, SNRPG, SPINT2, SRSF9, SS18L2, SSBP1, STK39, SUMO2, SUZ12, TACSTD2, TFRC, THAP11, TMA7, TMBIM4, TMED10P1, TMEM123, TMEM230, TMEM59, TMSB10, TNFRSF21, TOMM5, TOP2A,
TPI1, TRA2B, TRAM1, TRMT112, TRRAP, UBB, UBC, UBD, UBE2T, UCA1, UPK3BL1, UQCRBP1, UQCRH, UQCRHL, UQCRQ, VDAC1, VDAC3, VPS29, WFDC2, YWHAH, ZNHIT3

Experiment: STAT3 KD HUMAN GSE47763 CREEDSID GENE 1790 UP
